Toceranib
Homo sapiens, Enrichr library Proteomics Drug Atlas 2023

Set type: proteins whose abundance changes after treatment with a compound
Resource: https://www.nature.com/articles/s41587-022-01539-0

Up-regulated or higher (147):
ACSF2, ACVR1B, ADGRF1, ADGRG6, AJUBA, ALDH3B1, ALDH6A1, ALPK1, APOB, ASIC1, ASXL2, AXL, BLOC1S5, CALHM2, CCN1, CD63, CDKN1A, CDKN1B, CDPF1, CHKB, CLK1, CLK2, CLK4, COL18A1, COL1A1,
COL2A1, CRAT, CREG1, CTBS, CTHRC1, CYP1A1, CYP2U1, DDIT4, DHRS2, DHTKD1, DNAH6, DNASE1L1, EHD2, ESCO1, F2R, F5, FAM110A, FAM120C, FBXL8, FGFBP1, FN1, FYN, FZD2, GAS6, GPT2,
GTPBP2, H6PD, HOXB9, HPS1, HSPG2, IFITM3, IFRD1, IRF9, IRS2, ITM2B, ITM2C, KDELR1, KIAA1191, KMT2B, LAMA5, LAPTM4A, LMLN, LTBP3, MAN2C1, MEGF8, MFGE8, MLF1, MLXIPL, MSANTD3, MSRB2,
MTHFR, NBR1, NCOA4, NDFIP1, NEO1, NIBAN1, NR1D2, NR3C1, NR4A1, NUDT18, OPTN, P2RX4, PCK2, PCLO, PCMTD1, PDCD4, PHYKPL, PLA2G6, PLD3, PLIN2, PPARD, PPL, PSPH, PTPDC1, PTPRD,
PTPRF, PTPRS, R3HDM4, RBCK1, RHOB, RNF13, RNF167, SDCBP, SEMA4D, SEMA4G, SGSH, SH2B3, SH3BP2, SIGIRR, SLC16A6, SLC1A4, SLC38A2, SLC49A4, SLFN5, SOS2, SYNE3, SYTL1, TBC1D14, TINAGL1, TMEM219,
TMEM59, TMEM87B, TNFRSF10D, TNFRSF21, TP53, TRIB3, TRIM2, TRIM29, TSPAN3, TTC3, UHMK1, ULBP1, UNKL, UPF3A, VSIR, XDH, ZBTB17, ZBTB38, ZC3H6, ZNF362, ZNF397, ZNF691

Down-regulated or lower (148):
FOSL1, ARHGAP19, TIMP1, MYH15, MICA, TBC1D25, MARCHF7, NES, SGO2, SMTN, ENTPD7, DUSP14, PPP2R3C, TEC, LATS1, ASB6, CDC123, ANKRD39, XBP1, IL13RA1, ANKRD40, CLNS1A, UCK1, CCNA2, MELK,
DNAJB5, ZRANB1, MAGEA12, MYH7B, ANKRD52, FAIM, IP6K2, PROCR, PPRC1, PHLDA2, ZCCHC2, CSDE1, UBE3D, JAG1, ZNF335, HIPK1, TPGS1, TRAK2, NAAA, UBE2C, AAGAB, KIF11, NKIRAS1, UBE2T, PRELID3B,
ARL13B, ALMS1, RPS6KA4, ALKBH6, PTTG1, TET2, ZFP36L2, NET1, UBE2B, SGK3, ZNF544, CPEB2, BDNF, PPP1R13B, OTUB2, CENPE, BUB1, FEM1A, CCNB1, ADAM19, PLK1, ODC1, TIPE1, TUT1, KIF20B,
ASPM, CFAP47, UCK2, AZGP1, TENT5A, SCNM1, TGFB1, SBSN, PRICKLE3, STK4, EGFL7, GCH1, CILP2, CCDC85C, CDC25B, MMADHC, DUSP5, EIF1AD, CASZ1, KLHL21, PDSS1, NAT9, TPRN, MLPH, KCTD5,
CDC34, DIXDC1, CKAP2, ARL16, MAP3K2, SSX2IP, DEPDC1, HIF1A, TESC, ABHD4, SLC25A30, SCARA3, CADPS, PRELID1, DNAJA1, PRR11, CCDC138, TUSC2, NOP53, RNF26, PIP, PTOV1, SATB1, MAGEA2, PRR3,
PDP2, UBE2R2, AMD1, EGR1, RABGGTB, RRM2, CDC20, CDC6, REEP3, HGH1, CPA4, FRRS1, PTPN18, UBE2S, MKLN1, ANAPC11, TYRO3, IL27RA, DKK1, RAP1GAP, SATB2, CCNA1, AEN
